Perturbed factor: Tet2 (DataSet_11_162)
Species: Mus musculus
Database: KnockTF
Method: differential expression after knockdown or knockout of a transcription factor or cofactor; direction is not given

Most changed genes, in the source's order (200):
Gria1, Tubal3, 1700088E04Rik, D230030E09Rik, Prokr2, Esrrb, Rbm11, Nbeal1, Mcc, Mafb, Kifc2, Cryba2, Epcip, Cacna1d, Xcl1, Zfp618, Gm5885, Foxr1, Spon1, S100a7a, Degs2, Sprr2a1, Lcn5, A230028O05Rik, Ctxn3,
Pkd1l2, Fndc4, Egf, Npy1r, Myl10, Gsdma2, Osbpl10, Ciita, Speer1h, Ogdhl, Uty, Or6b6, Elavl3, Gjb3, Sema6d, Actn2, Slc40a1, Pkdrej, Klra5, Xlr3b, Fscn1, Lpar4, Clec4a3, Trpm3, Igfl3,
Farp1, Ear7, Esrp2, Tmem67, Slc13a3, Tcerg1l, Retnlg, Lrrc4, Or4c12, Nexn, Lhfpl5, Ear10, Nfib, Defb34, Gabra4, 9830107B12Rik, Cyp3a11, Lpar2, Klra22, Lrrc26, Tbx19, Pcdhb10, Cblc, Kctd15, Dusp18,
Klb, Gja5, Pde9a, Htra1, Lrrc4c, Mos, Herc3, Bmf, Acvr1c, Mtus2, Or5b116, Dock9, Gnal, Mcoln2, Pcdhga10, Cdh3, Art4, Gabra2, Rhox4g, Nod2, Ptgfrn, Ssty1, Prom1, Tmcc2, Palmd,
Ehd3, Echdc2, Psg26, Or8u10, Smok2b, Musk, 4930544G11Rik, 1700067K01Rik, Gpr84, Gm4894, Myo5b, Zap70, Tstd2, Ntn5, Kif7, Nrcam, Dcpp2, Gdpd5, H60c, Cd300e, Or5p62, Tcstv1a, Kpna7, 9130019P16Rik, Adh6a,
Zbtb42, Ptprf, Clvs1, Sall4, Speer4b, Gdf15, Camk2d, E030018B13Rik, Hemk2, Col5a3, Cxxc4, Trpm2, Sema3f, Adam3, Ccl2, Best1, Slc23a1, Or8b1d, Ccl25, Unc13a, Vldlr, Or5m9b, Fgf13, Avp, Mid1,
Rbpjl, Prg2, Ddo, Gtsf1l, Ryr1, Prnp, Cck, Pde5a, Tmtc2, Kcnh5, Dpysl5, Ybx2, Tsks, Nrg4, Insrr, 2810459M11Rik, Pfn4, Plscr1l1, Cfh, 1700030J22Rik, Slc26a1, Zfp936, Fbll1, Ntng1, Pon1,
Zfp503, Rnf17, Flg2, Kbtbd12, Airn, Gm5148, Tatdn1, Cd74, Gm11346, Proca1, Rnf148, Hmga2, A330033J07Rik, Cdr2l, Gabbr1, Omg, Phtf2, Or10ag2, Whrn, Nlrp6, Gm5934, Klk1b11, Cttnbp2nl, Bach2, Or5a3
